Silenced gene: ANO8
Species: Homo sapiens
Database: CM4AI KOLF21J CRISPRi Gene Perturbation Atlas, Harmonizome

Up-regulated genes (257):
C1R IL17REL NR4A3 GPR37L1 C9orf152 NACA2 MYL7 SPNS3 SQOR SPMIP8 OR13A1 CACNG2 FAIM2 KCNT1 AMIGO1 CCNA1 RTL5 C8orf89 EVPLL RFPL2 IL4I1 OR4D9 NKPD1 OR8H1 LANCL1
RASL11A GOLGA8H CELA3B GOLGA8T CLEC4A PCDHB13 RAB36 SDC2 FOXC1 PRR18 AKR7A3 FGD2 TRIM7 TTPAL NPFFR1 RIPOR1 CFAP52 VSTM2A BSX DAND5 DIPK1B GPR61 HSFX3 ZNF750 AGR3
PNMA2 ATOH8 CCDC192 ZNF827 TEX29 PTPRQ CDH17 LANCL3 PCDHB10 HS3ST6 FAM9B LTBP2 EXOC1L FAM131C KMT2B HTR3B SDSL SEZ6L PAX9 OR10AG1 SPATA31G1 MYPN ACSL6 KCNK15 NIPSNAP3B
DGCR6 G0S2 CAMLG FOXN4 SH3BGRL2 TSHZ1 TTC21A NPIPB15 OR6B1 ZFP36 DND1 SHISAL2A STEAP4 MLC1 ACTR3C FBXO40 SPDEF UBE2U ZNF668 ART1 ATP6V0A2 DAPL1 LRRTM1 FIBIN GATA4
TCAIM NR1I3 ERVMER34-1 PPP1R14A MFSD1 CFAP90 CSNK2A3 H4C14 OR2A2 PRELP VN1R1 C5orf58 OR56A4 HSD17B7 TIMM44 SLC28A2 SQLE GRIK1 ZACN NIPBL NTRK1 MTNR1B VAX2 PLEKHH2 AKR1C3
SLC5A8 TNC OAZ3 HCN2 S100A1 BHLHA9 AIRE F2 LMO1 PEX12 SH2D5 TMEM151A SPIRE1 PCDHA2 EMP1 P2RY8 GLB1L SSH1 TMED7 NXPH4 ANGPTL8 C10orf67 OSBPL10 C2CD2L PROX2
GNG2 LBHD1 OVOL3 TDRD6 KBTBD8 EFCAB3 ABCA9 PBX2 DES PRCD CCDC170 GDF10 HBA1 CAMKV BUD13 MYZAP ADGRA3 DNAI7 TMCO2 CCR6 SPRED3 POU4F1 FADS6 POPDC2 GARIN6
ST6GALNAC1 ZEB2 PLAAT2 PADI4 WHR1 OR2A7 WDR87 MEIOB CELF3 KCNMB1 ST6GALNAC2 KRT17 PIWIL3 PKM PLEK2 GABRB1 MYOM2 GCM2 PPP1R14C TMX4 CFAP61 ZNF260 SLC35E2B TBC1D21 CLCN2
LCA5L LDB1 PCDHA3 UPK3B KLHL35 PLBD2 KLHL8 STOML1 TM4SF4 CPO SLC35B4 NKX6-2 TMEM106A GNGT2 FXYD7 NLRP6 ADIRF NUDT18 S100G RELN EBF2 PDE6G FPR2 MYO18B PEAK3
LPA FGF7 ABCC12 PLA2G10 DENND2D DMBX1 KCNK7 DYNC1I1 FRG2C PWWP3A SHOX2 SPX GRAP2 GAD2 TMC5 APBB1IP PARP10 HMX1 RSPH10B2 RASSF10 ZFAND3 CSMD2 FGF23 AP1S3 C5AR2
ART4 AGTR1 SP7 TAT MAFA FUNDC2 NECTIN3
